Organism: Rattus norvegicus
Source: Enrichr library TG GATES 2020
Set type: genes differentially expressed in rat or human cells and tissues after a compound
Resource: https://toxico.nibiohn.go.jp/english/

Genes (23):
Duoxa1, Fkbp5, Dguok, Por, Usp18, Oas1a, mt-Co1, Rfc1, Acadsb, Pcp4l1, Rbm39, Mga, Reep6, Gstp3, Cmc1, Bmpr2, Fgfr2, Dio1, Ptpn4, Retreg1, Micu2, Slc6a6, Fabp4

Gene list: 9hr triamterene
